# BRD-K79259477_KIN001-265_A375_24_h_1.11_um

Organism: Homo sapiens
Source: Harmonizome dataset LINCS L1000 CMAP Signatures of Differentially Expressed Genes for Small Molecules
Set type: small molecule perturbation
Association: gene-small molecule associations by differential expression of gene following small molecule perturbation
Measurement: gene expression by L1000 assay

Increased expression (20):
- ADD3 (adducin 3)
- BEX3 (brain expressed X-linked 3)
- C14orf132 (chromosome 14 open reading frame 132)
- CCNG2 (cyclin G2)
- CFI (complement factor I)
- FTH1 (ferritin heavy chain 1)
- GALNT12 (polypeptide N-acetylgalactosaminyltransferase 12)
- GPX4 (glutathione peroxidase 4)
- KIZ (kizuna centrosomal protein)
- MFAP3L (microfibril associated protein 3 like)
- MSX1 (msh homeobox 1)
- NRCAM (neuronal cell adhesion molecule)
- NUPR1 (nuclear protein 1, transcriptional regulator)
- RAMP1 (receptor activity modifying protein 1)
- RGCC (regulator of cell cycle)
- SCGB2A1 (secretoglobin family 2A member 1)
- SLC75A1 (solute carrier family 75 member 1)
- SQSTM1 (sequestosome 1)
- ST13 (ST13 Hsp70 interacting protein)
- TRIM2 (tripartite motif containing 2)

Decreased expression (49):
- CXCL14 (C-X-C motif chemokine ligand 14)
- S100A9 (S100 calcium binding protein A9)
- STX1A (syntaxin 1A)
- MARCKS (myristoylated alanine rich protein kinase C substrate)
- 1060P11.3
- FABP5 (fatty acid binding protein 5)
- GALNT14 (polypeptide N-acetylgalactosaminyltransferase 14)
- FASTKD5 (FASTK mitochondrial RNA regulator 5)
- MSH6 (mutS homolog 6)
- LYZ (lysozyme)
- TNFRSF11B (TNF receptor superfamily member 11b)
- DAXX (death domain associated protein)
- DEFB1 (defensin beta 1)
- RGS2 (regulator of G protein signaling 2)
- SOX11 (SRY-box transcription factor 11)
- POU2AF1 (POU class 2 homeobox associating factor 1)
- PAEP (progestagen associated endometrial protein)
- PHLDA2 (pleckstrin homology like domain family A member 2)
- IGKC (immunoglobulin kappa constant)
- HEATR1 (HEAT repeat containing 1)
- IER3 (immediate early response 3)
- MOK (MOK protein kinase)
- FOSL1 (FOS like 1, AP-1 transcription factor subunit)
- IGL (immunoglobulin lambda locus)
- CYP1B1 (cytochrome P450 family 1 subfamily B member 1)
- S100A7 (S100 calcium binding protein A7)
- CCN2 (cellular communication network factor 2)
- JCHAIN (joining chain of multimeric IgA and IgM)
- GLS (glutaminase)
- IL7R (interleukin 7 receptor)
- TFPI2 (tissue factor pathway inhibitor 2)
- TSPYL5 (TSPY like 5)
- CCND1 (cyclin D1)
- CSTA (cystatin A)
- H2BC8 (H2B clustered histone 8)
- DUSP6 (dual specificity phosphatase 6)
- AKR1B10 (aldo-keto reductase family 1 member B10)
- SLC20A1 (solute carrier family 20 member 1)
- MICAL2 (microtubule associated monooxygenase, calponin and LIM domain containing 2)
- S100A8 (S100 calcium binding protein A8)
- MRPS2 (mitochondrial ribosomal protein S2)
- AQP3 (aquaporin 3 (Gill blood group))
- NEFL (neurofilament light chain)
- SHC1 (SHC adaptor protein 1)
- CCN1 (cellular communication network factor 1)
- KRT6B (keratin 6B)
- TM4SF1 (transmembrane 4 L six family member 1)
- S100A2 (S100 calcium binding protein A2)
- ELK3 (ETS transcription factor ELK3)
